Organism: Homo sapiens
Source: Harmonizome dataset Tahoe Therapeutics Tahoe 100M Perturbation Atlas
Set type: drug perturbation
Association: gene-drug perturbation associations by differential expression of gene following drug perturbation
Measurement: gene expression by RNA-seq

Increased expression (100):
- GAPDH (glyceraldehyde-3-phosphate dehydrogenase)
- SQSTM1 (sequestosome 1)
- NAMPT (nicotinamide phosphoribosyltransferase)
- B2M (beta-2-microglobulin)
- PTMA (prothymosin alpha)
- GBE1 (1,4-alpha-glucan branching enzyme 1)
- VIM (vimentin)
- SOD2 (superoxide dismutase 2)
- FTL (ferritin light chain)
- P4HA1 (prolyl 4-hydroxylase subunit alpha 1)
- HSP90B1 (heat shock protein 90 beta family member 1)
- FTH1 (ferritin heavy chain 1)
- CANX (calnexin)
- HLA-B (major histocompatibility complex, class I, B)
- FNDC3B (fibronectin type III domain containing 3B)
- ERO1A (endoplasmic reticulum oxidoreductase 1 alpha)
- GALNT2 (polypeptide N-acetylgalactosaminyltransferase 2)
- HIF1A (hypoxia inducible factor 1 subunit alpha)
- CD109 (CD109 molecule)
- SFTPA2 (surfactant protein A2)
- RPS12 (ribosomal protein S12)
- TPT1 (tumor protein, translationally-controlled 1)
- RPS6 (ribosomal protein S6)
- PABPC1 (poly(A) binding protein cytoplasmic 1)
- TRIO (trio Rho guanine nucleotide exchange factor)
- ENO1 (enolase 1)
- MT2A (metallothionein 2A)
- S100A6 (S100 calcium binding protein A6)
- PLEKHA5 (pleckstrin homology domain containing A5)
- EXT1 (exostosin glycosyltransferase 1)
- PLOD2 (procollagen-lysine,2-oxoglutarate 5-dioxygenase 2)
- RPL26 (ribosomal protein L26)
- FAM13A (family with sequence similarity 13 member A)
- ZNF292 (zinc finger protein 292)
- PELI1 (pellino E3 ubiquitin protein ligase 1)
- ATP2B4 (ATPase plasma membrane Ca2+ transporting 4)
- TXNIP (thioredoxin interacting protein)
- EPS8 (EGFR pathway substrate 8, signaling adaptor)
- NAP1L1 (nucleosome assembly protein 1 like 1)
- RPL12 (ribosomal protein L12)
- PRRC2C (proline rich coiled-coil 2C)
- NPM1 (nucleophosmin 1)
- RACK1 (receptor for activated C kinase 1)
- RPL37A (ribosomal protein L37a)
- RPS27 (ribosomal protein S27)
- CFB (complement factor B)
- RPS19 (ribosomal protein S19)
- TXNRD1 (thioredoxin reductase 1)
- DST (dystonin)
- HNRNPA2B1 (heterogeneous nuclear ribonucleoprotein A2/B1)
- KTN1 (kinectin 1)
- LIFR (LIF receptor subunit alpha)
- RPS8 (ribosomal protein S8)
- HSP90AB1 (heat shock protein 90 alpha family class B member 1)
- CALR (calreticulin)
- MGST1 (microsomal glutathione S-transferase 1)
- UGCG (UDP-glucose ceramide glucosyltransferase)
- RUNX2 (RUNX family transcription factor 2)
- GPC6 (glypican 6)
- RPL35A (ribosomal protein L35a)
- OGA (O-GlcNAcase)
- SPTBN1 (spectrin beta, non-erythrocytic 1)
- ENAH (ENAH actin regulator)
- SCD (stearoyl-CoA desaturase)
- OSMR (oncostatin M receptor)
- TPI1 (triosephosphate isomerase 1)
- HSP90AA1 (heat shock protein 90 alpha family class A member 1)
- ARL6IP1 (ARL6 interacting reticulophagy regulator 1)
- AHR (aryl hydrocarbon receptor)
- RPL23 (ribosomal protein L23)
- YBX3 (Y-box binding protein 3)
- RPS29 (ribosomal protein S29)
- RPL9 (ribosomal protein L9)
- RPL11 (ribosomal protein L11)
- NUCKS1 (nuclear casein kinase and cyclin dependent kinase substrate 1)
- PTGR1 (prostaglandin reductase 1)
- WAC (WW domain containing adaptor with coiled-coil)
- IFI6 (interferon alpha inducible protein 6)
- ARRDC3 (arrestin domain containing 3)
- ELL2 (elongation factor for RNA polymerase II 2)
- RPS3 (ribosomal protein S3)
- RPS27A (ribosomal protein S27a)
- HLA-A (major histocompatibility complex, class I, A)
- S100A10 (S100 calcium binding protein A10)
- RPLP1 (ribosomal protein lateral stalk subunit P1)
- BIRC3 (baculoviral IAP repeat containing 3)
- THBS1 (thrombospondin 1)
- ATP1B1 (ATPase Na+/K+ transporting subunit beta 1)
- EIF1 (eukaryotic translation initiation factor 1)
- ANKRD28 (ankyrin repeat domain 28)
- RPL37 (ribosomal protein L37)
- PLIN2 (perilipin 2)
- DSCAM (DS cell adhesion molecule)
- KMT2E (lysine methyltransferase 2E (inactive))
- RAB1A (RAB1A, member RAS oncogene family)
- RPL36 (ribosomal protein L36)
- PGK1 (phosphoglycerate kinase 1)
- RPL19 (ribosomal protein L19)
- IFI27 (interferon alpha inducible protein 27)
- ELF2 (E74 like ETS transcription factor 2)

Decreased expression (100):
- PTGS2 (prostaglandin-endoperoxide synthase 2)
- NRG1 (neuregulin 1)
- HMGA2 (high mobility group AT-hook 2)
- ITGA1 (integrin subunit alpha 1)
- EFNA5 (ephrin A5)
- GLIS3 (GLIS family zinc finger 3)
- ITGA2 (integrin subunit alpha 2)
- CXCL8 (C-X-C motif chemokine ligand 8)
- DCBLD2 (discoidin, CUB and LCCL domain containing 2)
- FN1 (fibronectin 1)
- PHLDA1 (pleckstrin homology like domain family A member 1)
- TBC1D8 (TBC1 domain family member 8)
- TMEM156 (transmembrane protein 156)
- ATP2B1 (ATPase plasma membrane Ca2+ transporting 1)
- NPAS2 (neuronal PAS domain protein 2)
- PLCB1 (phospholipase C beta 1)
- SYT1 (synaptotagmin 1)
- VCL (vinculin)
- ERRFI1 (ERBB receptor feedback inhibitor 1)
- MAP4K4 (mitogen-activated protein kinase kinase kinase kinase 4)
- HPCAL1 (hippocalcin like 1)
- GRB10 (growth factor receptor bound protein 10)
- NRP1 (neuropilin 1)
- ETV1 (ETS variant transcription factor 1)
- AHRR (aryl hydrocarbon receptor repressor)
- EGR1 (early growth response 1)
- TSC22D1 (TSC22 domain family member 1)
- KCNQ5 (potassium voltage-gated channel subfamily Q member 5)
- FAM3C (FAM3 metabolism regulating signaling molecule C)
- ZSWIM6 (zinc finger SWIM-type containing 6)
- APBB2 (amyloid beta precursor protein binding family B member 2)
- RERE (arginine-glutamic acid dipeptide repeats)
- ERN1 (endoplasmic reticulum to nucleus signaling 1)
- PDLIM5 (PDZ and LIM domain 5)
- FAM20C (FAM20C golgi associated secretory pathway kinase)
- AGO2 (argonaute RISC catalytic component 2)
- BICD1 (BICD cargo adaptor 1)
- ACTN1 (actinin alpha 1)
- SMURF2 (SMAD specific E3 ubiquitin protein ligase 2)
- CNIH3 (cornichon family AMPA receptor auxiliary protein 3)
- NHS (NHS actin remodeling regulator)
- TOP1 (DNA topoisomerase I)
- MCTP2 (multiple C2 and transmembrane domain containing 2)
- DUSP6 (dual specificity phosphatase 6)
- INTS6 (integrator complex subunit 6)
- TGFB1 (transforming growth factor beta 1)
- UBASH3B (ubiquitin associated and SH3 domain containing B)
- SIPA1L1 (signal induced proliferation associated 1 like 1)
- TGFA (transforming growth factor alpha)
- RAI14 (retinoic acid induced 14)
- SHB (SH2 domain containing adaptor protein B)
- AEBP2 (AE binding protein 2)
- COPA (coat protein complex I subunit alpha)
- GPCPD1 (glycerophosphocholine phosphodiesterase 1)
- SLC20A1 (solute carrier family 20 member 1)
- FOS (Fos proto-oncogene, AP-1 transcription factor subunit)
- ITGB5 (integrin subunit beta 5)
- ZC3H12C (zinc finger CCCH-type containing 12C)
- ETV5 (ETS variant transcription factor 5)
- CTBP2 (C-terminal binding protein 2)
- SLC35F3 (solute carrier family 35 member F3)
- NAV1 (neuron navigator 1)
- ZCCHC7 (zinc finger CCHC-type containing 7)
- SCFD2 (sec1 family domain containing 2)
- SHC3 (SHC adaptor protein 3)
- PELO (pelota mRNA surveillance and ribosome rescue factor)
- VEGFC (vascular endothelial growth factor C)
- LOC102724023 (glutamine amidotransferase class 1 domain containing 3B)
- UAP1 (UDP-N-acetylglucosamine pyrophosphorylase 1)
- MYO10 (myosin X)
- CDH11 (cadherin 11)
- FHL2 (four and a half LIM domains 2)
- CYP1B1 (cytochrome P450 family 1 subfamily B member 1)
- TTC19 (tetratricopeptide repeat domain 19)
- NTN4 (netrin 4)
- CAMK1D (calcium/calmodulin dependent protein kinase ID)
- GOLGA3 (golgin A3)
- DUSP5 (dual specificity phosphatase 5)
- PTPN12 (protein tyrosine phosphatase non-receptor type 12)
- PRG2 (proteoglycan 2, pro eosinophil major basic protein)
- DNAH5 (dynein axonemal heavy chain 5)
- ATP9A (ATPase phospholipid transporting 9A)
- ZFYVE28 (zinc finger FYVE-type containing 28)
- CD44 (CD44 molecule (IN blood group))
- SEMA3A (semaphorin 3A)
- MTSS1 (MTSS I-BAR domain containing 1)
- MCTP1 (multiple C2 and transmembrane domain containing 1)
- ABTB3 (ankyrin repeat and BTB domain containing 3)
- ATG7 (autophagy related 7)
- CEMIP2 (cell migration inducing hyaluronidase 2)
- USP34 (ubiquitin specific peptidase 34)
- CCDC138 (coiled-coil domain containing 138)
- BAIAP2 (BAR/IMD domain containing adaptor protein 2)
- ITGA3 (integrin subunit alpha 3)
- RICTOR (RPTOR independent companion of MTOR complex 2)
- PRKCA (protein kinase C alpha)
- SETX (senataxin)
- DHFR (dihydrofolate reductase)
- MAP4K3 (mitogen-activated protein kinase kinase kinase kinase 3)
- ABR (ABR activator of RhoGEF and GTPase)

Set: Trametinib (DMSO_SW 900
Trametinib (DMSO perturbation in SW 900 cell line (Tahoe Therapeutics)
